Cell-essential genes in HuH-6
Homo sapiens, BioGRID ORCS

To identify gene hits at an FDR < 0.05, ORCS estimated FDRs for the CERES Avana dataset using customized gold-standard positive and negative sets of genes. The custom positive set included genes essential in at least 90% of cell lines in both the CERES Avana dataset (PMID:29083409) and the 10 lines included in Bertomeu et al. (PMID:29038160). The custom negative set included genes essential in zero cell lines from one of the two datasets and in <=10% of the other dataset.

Cells: HuH-6 (Hepatoblastoma Cell Line)
Setup: Timecourse, 21 Days
Phenotype: cell proliferation
Library: Avana (CRISPRn, knockout, Cas9)
Format: Pool, negative selection
Genes scored: 17670
Analysis: CERES
Hit criterion: Score.2 (FDR) < 0.05
Study: Meyers RM (2017), PMID 29083409

Hits (1978):
UTP4 RAN RPL37 AIRIM RPL12 ETF1 RRM2 RPS13 GINS2 POLR2L COPB1 MYC BUB3 TBC1D3C CDC45 RUVBL1 DPAGT1 CHAF1B RPL23 FAU EIF2S1 TRMT112 SF3B4 DBR1 SS18L2
MIS18A CDC123 RPL4 PSMD7 KPNB1 VPS25 ATP6V0C TXN UTP15 PSMA3 SARS1 SNRPD1 TRRAP ATP6V1B2 PSMB6 YARS1 HNRNPK FARSB PCNA PDCD2 EEF2 NELFB THAP1 PSMB3 TCP1
SRSF2 PSMB5 SPC24 RUVBL2 POLR3K SNRPB CDC5L PAFAH1B1 SNRPF ANKLE2 RPL11 CDC16 TIMM10 ESPL1 RACK1 TARS1 KIF11 NCBP2 PSMA6 RPP21 CCT3 SF3A1 SNRNP200 ATP6V1F VCP
CDC27 DDX56 PPWD1 PHF5A RPS6 NIP7 RRM1 CDK7 RNGTT LUC7L3 DDX49 TXNL4A WDR43 PRPF19 PDRG1 RPL27 DHX33 COPG1 SOD1 OSGEP AFG2B POLR2I SRP14 CIAO3 RPS11
BRF2 DNAJC17 COPS6 LRR1 TIMELESS NEDD1 CDAN1 MARS2 DHX37 MMS22L LSM2 ELOB SNAPC1 RPL9 SMU1 WDR18 RPS15A NUDT21 PCBP2 GINS1 RFC3 DHX8 PRELID1 FBL PSMB4
ZNHIT2 ZPR1 POLR1C RAD9A TUBB RPS20 YARS2 PSMA7 DAD1 DONSON PLK1 PSMD14 CHEK1 H3C15 SF3B5 RFC2 RPS16 WEE1 RPL8 CHMP6 SNRNP25 COPA INTS3 RPS9 CCT4
NCAPG EXOSC8 DDB1 PSMA1 ALG2 PRPF38A ORC6 GUK1 SEC61A1 HYOU1 ROMO1 RPS29 RPL14 POLR2E SNRPD2 GPN2 PPP1R12A CDK1 EIF4A3 CIAO1 POLE2 WDR82 EIF3G MED30 BUD31
ANAPC11 UBL5 PWP2 XAB2 RBM25 ELP5 ANAPC4 MRPL21 SRSF3 HSPA9 CTCF LTO1 MAK16 LONP1 QARS1 DDX41 MRPL33 SPOUT1 EXOSC4 DUT ACTR2 RPS3 RPL10A ELP1 MRPL10
AARS1 SF3A2 CEP43 CENPW POLR3A PSMD4 SSRP1 EIF3E SDE2 TUBGCP2 CRCP RPL35 SNAPC5 MRPL57 SRSF7 RPLP0 CARS1 HNRNPC SSU72 CPSF4 EIF2B3 RAE1 TBC1D3H ARL2 PSMG4
RPL18A CDC23 RPL7 RPLP2 CCND1 SF1 INTS9 DHPS URB1 TOMM22 LYRM4 RPL27A GSPT1 SFPQ PMPCA NUP85 SF3B3 RPS8 RCC1 TSR1 KARS1 RSL24D1 RRP12 SNU13 MRPS23
ATP2A2 SBDS DCTN5 TBCB TAMM41 SUPT6H TOP2A SAP18 PUF60 EIF1AD NUS1 HSPE1 HSPA5 DYNLRB1 RPL18 SAE1 CDCA8 POP5 CHD4 PRPF8 NPLOC4 ELP6 POLR2D RPL32 PFDN2
NUP133 EXOSC6 SNRPA1 POLD3 RPA1 PPP4C RPAP1 TUT1 PABPN1 TRIAP1 RBM22 RBM8A PPP1R15B EIF3CL BYSL ALDOA USP5 DDX54 DDX55 XPO1 INTS11 POLR3H PDCD11 RBBP6 XRCC6
COPB2 U2AF1 CPSF1 EIF3B RPS14 ZMAT2 CIAO2B DHDDS PRMT1 ARIH1 SPTSSA CNIH4 VPS18 POLR2A YKT6 NACA PHB2 VHL IMP3 RPL19 SPC25 ATP6V0B SNRPE SMC2 ANAPC2
NARS1 NCBP1 CDC20 UFM1 YJU2 SF3B2 CHERP DDX10 TINF2 NOP9 CSNK2B PSMD3 WBP11 RABGGTA NUP43 EIF4A1 BRIX1 POLR2J TTC27 CTNNB1 MARS1 RPS24 USP36 ATP5ME EIF3A
PELP1 RNPC3 PCF11 EIF2B2 WDHD1 RACGAP1 HARS1 BUD23 SNAPC2 TAF6 EARS2 TNPO3 POLE RPN1 RPS27A WDR74 PELO WDR77 GRB2 NFS1 LSM8 RPL3 RPL7A TAF1C AQR
EFTUD2 TRNT1 MCL1 WDR5 MCM5 PSMA5 NOP10 PSMC3 CCAR1 COPS5 CSTF1 EMC3 GEMIN5 SRBD1 ERH EIF3I NSF CENATAC RPL17 DPH3 TBL3 HEATR1 RAD21 DTL OIP5
RPL24 U2AF2 RPS25 CENPK GGPS1 PKMYT1 TPX2 SMARCB1 EIF3H POLR2G TRAPPC3 MRPS24 CAPZB RPAIN BRD4 HNRNPM TTF2 RPL23A RPS12 POLR2B XRN2 CDT1 ZBTB11 COA7 BUB1B
SAP30BP RPL31 ZMAT5 RPS17 THOC7 MRPL12 RNPS1 MRPS12 POLR2C PMPCB CDIPT CLP1 GPN1 HAUS5 PSMB2 PRMT5 BIRC5 ST20-MTHFS PHB1 PAM16 RPL13 SEC13 CDC7 NHLRC2 ATP6V1G1
PGS1 PSMD6 NXT1 ALG11 AFG3L2 COPE FOXD4 CHORDC1 RFT1 MDN1 MCM2 HINFP MTBP LSM7 TTI1 EIF6 EBNA1BP2 UBTF NDC80 CLTC ARMC7 BANF1 UBE2N DTYMK SNRNP27
HDAC3 UTP20 DYNC1H1 CHAF1A IARS1 GTF2B GET1 CUL1 ARHGEF7 TRAPPC1 EIF3D NOL10 RARS2 MED8 RIOK2 ATL2 HAUS1 MRPL17 GTPBP4 EXOSC2 RBBP4 VMA22 DYNC1I2 SYMPK POLR1A
RPS28 NOP2 BMS1 MRPS11 PSMC5 ATP5F1D VARS1 PRPF31 AARS2 SHQ1 CERS2 GET3 METTL14 FNTB CFAP298 PRC1 MED11 RPL26 PSMA4 RPL15 RPL36 NOP58 HSD17B12 MCM6 PPAN
SUPV3L1 NOC4L RPP40 ATP6V1A EIF5A ACTR8 ISCA2 MTPAP RPS18 SUPT5H PTPN23 PSMC2 CCNH CRNKL1 TOMM40 DHX15 CENPN SLC39A7 RMP64 MRPL41 LRPPRC RRS1 EIF3M NEDD8 PSMA2
RPA2 LETM1 TMED7 ACTL6A MRTO4 DDX42 IMP4 TELO2 CYCS MRPS6 WDR75 RPS3A KIF18A PPP1R8 SNW1 MRPL49 PPA1 WDR3 CYC1 MAD2L2 UFL1 MNAT1 KTI12 TUBG1 ALYREF
PSMG3 NDUFA8 NOL6 EWSR1 WARS1 SRSF11 EIF5 RPL38 AHCTF1 PAK1IP1 INTS6 CTNNBL1 VPS41 EIF3F GPN3 GINS4 ELP3 RRN3 DNM2 ANAPC15 ALG1 SLU7 NRBP1 OXSM NUP93
RPP30 IARS2 POLR3D NOP16 HARS2 PPIL1 RPS2 LARS2 ABCE1 XPO5 WDR12 EPRS1 CNOT3 ZNF830 COX7C SMG6 NAPA GPS1 RPL34 TTI2 GTF2A2 ISCU INTS5 PSMD2 TIMM44
RPS19 TCF7L2 CERT1 GINS3 DMAP1 MRPL38 MARCHF5 MTREX NR2C2AP RBBP5 TUBGCP5 NOL9 MTOR CMTR1 NUTF2 PPP1R2 COPS4 UBE2S UTP3 FDXR GRPEL1 THOC3 ILF3 NELFA MFAP1
RSL1D1 NAA15 H2BC11 UPF1 CDK9 SENP6 EXOSC5 PPA2 MRPL16 INTS1 TARS2 UFD1 SNRNP70 RTTN EEF1A1 ZBTB35 IRS2 COPZ1 ATP5F1E NOP56 TOP3A NDUFB10 NCAPG2 GARS1 MCM7
PRPF38B PRPF6 SOD2 CCT2 MED22 CHMP2A RPS23 GNB1L ZC3H18 CLNS1A GAPDH TUBGCP4 PSMD12 NCAPD3 NUP88 POLR3B MRPS21 MRPL14 WDR1 COG3 KANSL3 NUP205 NBAS MRPL18 TFB2M
TRAPPC4 AURKB DNAJC11 SYS1 COG7 SNAP23 SMG1 SRP72 COPS3 SASS6 IK INTS4 PLRG1 RIOK1 PSMB1 NMT1 RNMT DNAJC9 MOCS3 UBE2I ARCN1 ANKRD20A2P PLA2G10 GTF3C6 FXN
NVL SF3A3 RABGGTB MCM3 ZNF574 POLR3E NXF1 EEF1G RABIF TBCA VPS13D MRPL15 URM1 PFDN6 CMPK1 HSPD1 MRPL55 TBCC VPS33A POLR2K NIFK GTF2E1 BCL2L1 KIF23 EMC4
EXOSC10 MRPL4 UQCRFS1 MRPL43 TRAPPC8 RPLP1 RPS15 U2SURP TANGO6 GEMIN6 UQCRC2 CHCHD4 RTCB TONSL PTPMT1 GLRX5 RPL5 RGPD6 UBE2Z POLR1B FIP1L1 SARS2 WDR55 CINP PMF1
DPM1 KRR1 ISY1 MLST8 COPS8 HYPK SEC61G NAT10 AQP7 TAF8 DOHH MAU2 CDCA5 MCM3AP INCENP SBNO1 HNRNPU RAB11A THG1L NUDC GTF3A UBA2 NDUFA6 SRP54 VPS51
POLG EXOSC7 BOP1 MRPL28 GFER CTU2 PPP2R1A FAM86B1 ANKRD49 PKM SLC35B2 POLA2 ILF2 NOTCH2NLA PNPT1 FCF1 MRPS16 DARS1 MMS19 DOLK MVD PPP1R11 TAF7 PSMD11 PRELID3B
NOC3L DNAJC13 SLC39A9 OXSR1 SCFD1 INTS10 SRD5A3 RBM28 RBM14 NUBP1 VIRMA DCTN6 SRSF1 ACTR1A MIPEP ARPC4 NMD3 NSMCE3 STX5 TP53RK SLC25A28 GCN1 PDE12 OSTC VPS28
THAP11 MPHOSPH10 AFG2A FARS2 RPN2 SMC4 NUBP2 BANP TEN1 EMC7 SMC3 TPT1 SNRPD3 DNAAF5 CDC42 PSMD13 SPCS3 PSMD1 NDUFB4 SALL4 PTCD3 MRPL40 PRIM1 SKP2 RBM17
ECT2 PDAP1 NLE1 SRRM1 PPP2CA DDX47 MED6 PTPA MRPS14 EEF2KMT UPF2 NUP155 AURKA EIF4G2 MRPL23 TMA16 MRPL39 MRPL2 MTG2 DDOST URI1 ELP2 GRWD1 MRPL53 MIS18BP1
PES1 MFN2 HJURP NSUN4 COQ4 CPSF2 AGAP6 AK6 SRFBP1 TWNK CDC37 SNAPC3 VARS2 PPP6C MYBBP1A TIMM29 KRABD5 EIF2B4 BRF1 CDC40 THOC1 SRRT CWC22 RPA3 PET117
THOC6 PLK4 RFC5 SART1 PTK2 IPO7 PRPF3 MASTL ATP5F1B METTL16 CPSF3 MRPL34 POLR2F CACTIN SLC25A26 GMPPB SNRPC ZNF207 YPEL5 PARD6B ALG14 RPTOR ARF4 MRPL27 NUP160
WNK1 DCTN3 TERF2 UBE2L3 TRIM37 DDX6 CRKL PRORP GTF2A1 MSTO1 TARDBP UBE2J2 TMED2 NAA50 GET4 PRPF4 NPIPA1 NDUFA11 PPARGC1B EIF4G1 H2AC13 COPS2 TMEM165 EXOC3 UNC50
CEP131 CENPA H2AC20 STRIP1 PCID2 FAF2 TOMM20 PSMC1 DPH6 ACTR10 MRPS5 PPIL4 CCT6A NRDE2 GGTLC2 SACM1L CCNA2 SGF29 TBCD SMN2 GNL3 ESF1 MCM4 NUF2 NOB1
RANGAP1 ATF4 MRPL32 CSTF3 ATP5F1A CHMP5 ERCC2 RCC1L NSA2 PAGR1 SNRNP35 SRCAP BDP1 NUP98 SPCS2 ESS2 KRI1 IGF1R ELAC2 MRPS7 COX17 CCT5 TIMM13 THOC5 UTP23
MRPS25 POLR1H PI4KA TRAPPC11 PFDN1 TEDC2 RPUSD4 ANAPC1 DNAJA3 TEDC1 NUDCD3 SIN3A CDC6 CHCHD1 SURF4 DCTN2 H2BC4 DNAJC8 NDUFS8 FMC1-LUC7L2 TSEN54 PSMC6 IPO13 DICER1 MED17
ITGAV ORC1 NDUFAF3 STIL EMC1 NHP2 GOLGA6L1 SNRNP40 UBE2M PIK3C3 NDUFB7 ATP1A1 RAB6A TBP EIF4E TGS1 MRPL9 UTP18 ELOVL1 PDPK1 RRP7A SETD1A CNOT9 DDX20 ARF1
SNIP1 TMEM258 MRPS35 TOPBP1 MSX2 BAP1 FAM25G POLD1 POLG2 GOLGA8K NDUFB6 PARS2 MRPL35 RBM48 JAZF1 NIPBL SLC7A6OS PTCD1 GTF2H4 PTAR1 TSC22D2 CDCA3 NUP62 CIAPIN1 KDSR
ZNF559 SEC63 CEBPZ SKIC8 NUP214 MRPS10 YRDC RAD51D ZNHIT3 YEATS2 SNRPG DDX28 MRM2 MVK VMA12 NOL8 MRPS22 POTEG ADAT2 NDUFS5 BORA NDUFC1 POLRMT DLG1 TSFM
HSPE1-MOB4 NOL7 HAMP SEH1L SLC2A1 ZC3H13 PPRC1 PABPC1 TICRR CTDP1 EP400 NAPG ATR NDUFC2 ATP6V0E1 POLR1E EXT2 CARS2 FEN1 HMGCS1 RBBP8 CSE1L DENR DDX24 CEP192
NOP14 POLD2 RRP15 EIF2B5 PRPF40A RTRAF CKAP5 MRGBP RPL6 NOP53 ZBTB17 GTF2F2 TUBGCP3 SSBP1 TEX10 CDK2 MEPCE H2AC12 PPIE SNF8 HMGN2 MAD2L1 SLC25A3 SF3B1 GTF3C5
COX6C NME6 H2BC13 TSG101 SUPT16H GFM1 TADA2A CFL1 MRPS18B GBF1 MRPS27 SDHD RIC1 ARGLU1 RBM19 IFITM3 LTV1 PDE4DIP CCNB1 ANAPC13 TUBB8 NDUFAF1 NAE1 MRPS18C NRF1
H2AC18 FNTA GATAD2A NDUFA2 GOLGA6A PAF1 PI4KB GTF3C4 NUDT4 COX5A GJA3 TAF5 NOM1 KIN AGPAT1 ZNF492 RPS7 NBPF11 TPR VMP1 KAT8 UBR4 OTOP1 AHCYL1 EXOC8
METTL3 LSM11 TSPYL5 DDX27 PDCD5 HNRNPL PMVK NCAPH2 NUP107 GSTT2B MTRF1L RPAP2 IPO11 GTF2H1 DPH2 ATP6V1E1 MICOS10 SNAPC4 SPDL1 FGF10 COX18 POLR1F SRP68 OR7D4 NOL11
SYF2 RTF1 HUS1 RAD51C TUBGCP6 WDR83 NSMCE1 NFRKB RPS27 MAT2A SEC62 RPL28 PRKCI HAUS8 ZNF407 YTHDF2 CTR9 KRTAP5-7 HNRNPH1 H2BC14 RBMXL1 NDOR1 SLC35B1 MED9 XRCC3
SMG5 COG4 MRPS9 ACTR6 C1QBP EIF2B1 INS UBA3 UBA5 TRAPPC5 TAF10 H3C13 STN1 QRSL1 SAP130 SETDB1 RAB10 E4F1 DDX18 FBXO11 LSG1 TFIP11 NDUFS2 DDX11 TFAM
ZNG1B ATP5MF SCD HAUS6 PSMC4 WDR46 CHMP4B MED19 ELL GMNN GTF3C2 ABCF1 NDUFAF8 LRRC37A3 MRPL54 LCE1C NDC1 LINC03124 RPP14 GNL2 NCAPD2 NFYC TSLIG3B SURF6 MRPL13
OST4 DERL1 XRN1 VPS39 HNF4A GLE1 PAXBP1 OR1J1 RPL37A WDR70 RANBP3 PCBP1 CCT8 INTS14 LSM3 MRPL45 UQCR10 CCNK PPP1R10 HAUS4 PIGM MRPS18A SMNDC1 DDX19A LSM12
MAX SUGP1 DIS3 GOSR2 CCNF REXO2 RBAK-RBAKDN USP8 AGAP5 CLCC1 TUBE1 MRPL20 FTSJ3 INPP5K ACIN1 IBA57 PPP1R7 C19orf25 POLR2H ECD MRPL3 PPP1CB EPN3 GTF2H2C SMARCE1
STRAP MRPS2 OR5K2 MRPS26 PSMD8 COX11 C1QTNF4 TTK NDUFAF7 SRP9 TRAIP NAF1 UQCRC1 HSCB NDUFV2 FARSA UBE2G2 SCYL1 HSP90B1 RCL1 DDX59 ZNF382 SKP1 MRPS31 ST20
PSMG2 BCAS2 TBC1D3B CCDC86 CFD RNF4 NUP153 GEMIN4 PNKP PYROXD1 DARS2 MARCHF6 MRPS30 MED18 YBX1 DHX16 POP1 PARD3 TTC1 EXT1 SMARCA4 RER1 SON GAR1 SLC30A9
SPTLC1 RPS19BP1 NUMA1 TOMM70 YJU2B MRPL19 ORC5 POLR3F ZW10 CPOX BCLAF1 DRG1 POLR3C PPIL2 MGAT1 COX15 CWF19L2 ELMO2 NOL12 FERMT2 PYURF TICAM2 RICTOR RAD51 COA6
NDUFB9 NDUFA10 CAMLG PSMG1 CHP1 CYFIP1 MIS12 SLC10A7 SPATA31A6 CDC73 AKIRIN2 MRPS34 NDUFAB1 EXOSC3 CTU1 HEMK2 UBAP1 TIMCC TRMT5 PPP2R3C GATB CEBPA H2AC4 PIGW PREB
CPAP MRPL36 CUL2 NCAPH CRB3 GTPBP10 DERL2 DCPS VPS29 PNN NAA20 DDX23 RPS5 GTF3C1 SRRM2 MTG1 ANAPC5 GADD45GIP1 MYBL2 REV3L SEC61B LARS1 YEATS4 GPR61 ADNP
ZNG1C SINHCAF MBD3 FDFT1 ZSCAN20 EFL1 PIGO PC YAE1 TPI1 KLC2 COQ2 INTS7 NPAT SRSF10 ITGB5 TUBA1B INO80 ATP5F1C DHX9 LSM4 KRTAP4-2 UFSP2 PSMB7 HSF1
MRPL46 RPL17-C18orf32 MED4 B3GALT6 RBM39 ZNF317 TRIT1 RPSA PTPN11 COG2 UBA52 KBTBD2 FOXRED1 WTAP MED10 ZCCHC9 PAPSS1 PIGH COX5B MED29 NPIPB6 POP7 SOS1 DDX1 GRSF1
SRPRB HAPSTR1 CNN2 UTP11 SARNP MST1 VPS35 USPL1 TIMM23 MRPL50 COG1 SDC1 METTL17 TLN1 AAMP NBPF3 CENPT HIRA SF3B6 FDPS PRRC2A CHTF18 STX4 PAXIP1 MRPL48
CEP152 ZC3H8 UBFD1 SRP19 COA3 DSN1 RINT1 MAGOH NUP58 UBE2D3 GEMIN7 BRCA2 NDUFAF4 SART3 RMND5A ARL8B CENPE AHCY EXOC1 PPAN-P2RY11 729574 NDUFB3 GTF3C3 ERCC3 TMSB10
MANF KDM8 RPF1 HMGCR MON2 RPRD1B FAM32A PSME1 WDR7 ELOF1 UTP25 UQCRB RBM4 OR2T3 ATXN7L3 ACLY RRP1 BCS1L RAC1 CASC3 PIGV MCMBP ZFP69B SDHC GTF2E2
ALG1L1P TPP2 UBXN4 RAD1 COQ7 TFB1M STX18 ATP5PB NCKAP1 DNLZ ZNF676 CDK11A TRIM71 RPE RNF14 OLFML3 PRAMEF6 RPP38 WDR48 MRPL44 COASY ZNF217 HGS CRLS1 TADA3
FDX1 AATF NDUFS1 SEM1 WDR25 CNPY2 DNM1L RNF25 DDX51 NDST1 MRPL51 TBCE PNO1 NAA35 POC1A GATC ERAL1 RBM5 DEK TSEN34 RARS1 PPP4R2 SRPRA CAP1 ACTB
DPH1 RREB1 GALP IFT70A MED26 PPM1E KDM2A PXN EIF5AL1 SCO1 TCERG1 PDCD2L DPM2 EIF2S2 TOE1 MZT1 PPIA PRDM10 BRK1 FBXO5 POU5F1B STT3A RNF40 RPL13A EIF4B
OR2M3 TRA2B CFDP1 NELFCD NARS2 CHTF8 GANAB THAP12 WHAMM KAT5 NFATC2IP INTS2 DDX39B PDCL POP4 STRN DAP3 EXOSC9 PLCG1 PYM1 E2F6 NR5A1 TGIF2-RAB5IF MED28 GOLGA6B
TJP1 CENPH SNRNP48 DHX29 MALSU1 EIF1 CNOT1 KATNB1 TNPO1 ELP4 EP300 EXOSC1 PDCD6 EIF3J FASTKD5 GTF2H2 SLC33A1 UCHL5 TRMT61A CHMP1A NUCB1 H2BC6 URB2 ZNF816-ZNF321P CWC27
RBM15 ILK SAMD4B NELFE RBM33 PIGT MRPL24 PWP1 MOGS UBE2Q1 CENPS ARID2 PBRM1 ISG20L2 PTBP1 WARS2 FOXA2 ZNF254 MTRNR2L8 ICE1 MRM3 AASDHPPT MED20 ARPC3 ATP10B
KRTCAP2 SPRTN SREK1 EXOC4 CSNK1A1 ARID3A EEF1B2 SMG7 HMGB1 H2AC14 INTS15 ACACA C9orf78 BCAR1 BORCS8 COX19 PFN1 SRF ACTR5 TTC4 STIMATE-MUSTN1 SMARCC1 RUMY2 EMC2 CARM1
MARK2 SGO1 USP7 NPIPA5 SLC4A5 SLC7A5 RTF2 PLEKHG3 MECR UBC TUBA1C FNBP4 PIK3R4 WDR83OS ORC3 MAFK OGDH HNF1A FIS1 DNAJB11 OXA1L RPS21 UBQLN4 RGMB GPAA1
SEC16A LIN9 WDR26 ZNF442 LSM6 UQCRQ DHX36 NDUFB2 COA5 NEO1 EGLN2 SKA3 MICALL1 PPY IFITM2 RGP1 TECR GFM2 STON1-GTF2A1L PIGQ API5 MED1 CMTM8 SYVN1 ATRIP
ATE1 RPL41 HS2ST1 TRIM49C SETD2 EMC6 ATP5MG TRUB2 NPB NDUFB8 INTS8 CTDNEP1 VPS16 TGIF1 UQCRH CAPN15 SNX27 MTMR3 H2BC18 ARRB1 MRPL1 MED7 ANKRD36 RBX1 GPI
ZCRB1 EIF5B PIGS SDHAF1 ETFB RPUSD3 ARID3B BARD1 CLDN6 CEBPB RPL7L1 H3-3A STXBP3 LIMS1 INTS13 DDTL CCDC174 RAB5IF KANSL2 SPDYE2 RNF123 GMPS RBM42 EXOC7 VPS45
ATP13A1 COX10 BPTF PHAX ADRM1 SKI GGT1 MOG ZZZ3 COG8 TIMM9 NOA1 SDAD1 IGF2BP1 HAUS3 ICMT METTL1 ZNG1E PGAP2 USP10 TAPT1 CXCL14 KLF16 TM9SF2 AMBRA1
DHX30 ADAT3 SUGT1 AAK1 NOPCHAP1 PFDN4 ZFP90 STUB1 RANBP2 PLAGL2 YAP1 TAF5L AFDN THAP3 TMEM41B MAPKAP1 HNRNPR OR8D1 TRIM49B IDI2 MAPK1 HOXD13 LPA EDC4 VAPA
CPSF6 TTC5 BCL9L TUFM PPTC7 DLG5 TAF1B KIAA2013 DPM3 RAD17 THUMPD1 DNAJA1 RPS10 PPL WBP1L ALG8 CAB39 H2AX CDK13 CCNL1 GOLGA6L6 DDX46 FRG2 KRT8 TPRKB
TIMMDC1 UQCC1 SNUPN
